Brachyury Cell Cycle Non-Small GSE151170 1
Mus musculus, Enrichr library RNAseq Automatic GEO Signatures Mouse

Study: GSE151170
Set type: genes differentially expressed between conditions of a GEO RNA-seq study

Up-regulated or higher (250):
Fosl2, Chic2, Ubap1, Wdr3, Rhob, Rbck1, Sec24d, Gm15421, Edf1, Dusp5, Jun, Tom1l1, Gm14143, Ccn1, Fndc3b, Traf4, Pfdn2, Ccnd2, Tuft1, Nmd3, Sat1, Gm7278, Rbm22, Plin2, Inhbe,
Ptp4a3, Ass1, Lgals3, Gm12328, Ell2, Tsc22d3, Sqstm1, Chst11, Gars1, Ece1, Sesn2, Celsr3, Maff, Pim3, Cacnb1, Gadd45a, Gm9396, Rpl10a-ps1, Pou2f2, Ammecr1l, Col6a1, Lars1, Ets1, Cnbp, Slc6a9,
Slc7a5, Paip1, Coxfa4l3, Atf3, Ajuba, Ybx3, Epha2, Copb1, Slc25a25, Rsrc2, Metrnl, Slc38a1, Emd, Nrp1, Inhba, Prmt3, 1110004F10Rik, Lamc2, Nop58, Arcn1, C2cd2l, Sema7a, Nampt, Egr1, Nfe2l1,
Pkd1, Arhgef2, Tmem132a, Col4a1, Rp9, Fam107b, Tcea1, Rassf1, Col6a2, Dkc1, Zc3h15, Slc43a1, Kdm7a, Cdkn1a, Creld1, Xbp1, Tsc22d1, Zfp655, Zpr1, Mthfd2, Sinhcaf, Kpna4, Ccnb1ip1, Taf12, Plk2,
Cebpg, Gm6900, Ppp2r2a, Nfkb2, Irf1, Sars1, Sbds, Klhl29, Ddit3, Nfxl1, Ccdc174, Slc22a15, Fermt3, Gm14686, L1cam, Eif1b, Rnf41, Errfi1, Tars1, Desi1, Slc3a2, Zfyve28, Klf10, Grina, Phldb2,
Pam16, Tnc, Nfkbiz, Ddx21, Gm9115, Csnk2a1-ps3, Rnf44, Tube1, Arl8a, H1f0, Eif1, Iffo1, Aars1, Selenos, Gm15470, Yars1, Rsl24d1, Plk3, Nags, Uap1, Alox5ap, Hbegf, Elmod2, Hes7, Eif6,
Cxcl1, U2af1l4, Nr1d1, Tagln3, Wars1, Klf4, Fads3, Pck2, Gm13148, Rpl10a-ps2, Mei1, Cebpb, Lamb1, Gse1, Hoxb9, Fyn, Wdr43, H3f3b, Esrra, Agfg1, Smox, Adamts6, Rusc2, E2f5, Txnip,
Lif, Rrp12, Slc1a5, Ern1, Slc1a4, Ddit4, Yrdc, Btg1, Rtn4, Vegfa, Plrg1, Grb10, Igf2r, Flnb, Lima1, Ogfod1, Akirin2, Gm14562, Tmem150a, Hdac9, Dync1li1, Mid1ip1, Dusp1, Pabpc1l, Lamb3,
Chtop, Tnks2, Hspa5, Stc2, Zc3h12a, Csf3, Ppcdc, Kdm6b, Brsk1, Traf1, Klf6, Hspa9, Asns, Herpud1, Slc16a1, Chac1, Tlk2, Rras2, Col4a2, Gtpbp2, Jag1, Lratd2, Ypel5, Prkce, Prelid3b,
Psat1, Eprs1, Nfkbia, Mars1, Chpf, Btf3l4, Junb, Drd5, Ggnbp2, Zfand3, Tinagl1, Il11, Shank2, Gtf2h3, Jdp2, Phlda3, Sel1l3, Eif4ebp1, Gfpt1, Phlda1, Myc, Pappa2, Srsf3, Gm5424, Cog1

Down-regulated or lower (250):
1700025G04Rik, 5031439G07Rik, Acss2, Actn4, Actr1a, Adgrb2, Aldoa, Aldoart2, Aldoc, Alkbh5, Anln, Anxa6, Apbb1, Asf1b, Asic1, Atg9a, Atn1, Atp6v0d1, Atp6v0e, Rad54l, Aurka, Aurkb, B4gat1, Bag3, Bcr,
Bdh1, Bmp4, C1ql1, Calm3, Cav1, Cavin1, Cavin2, Cavin3, Ccnb2, Cdc20, Cdc45, Cdca3, Cdk2, Cdkn2c, Chmp1a, Col13a1, Commd4, Coro1b, Csk, Csnk1g2, Cxxc1, Cyb5r3, Cyp51, Dag1, Ddx17,
Ddx23, Ddx54, Dhcr24, Dhcr7, Cit, Dnaja1, Dnm1, Dpysl2, E2f1, Efhd2, Eftud2, Ehmt2, Eif3g, Eif3l, Espl1, Ess2, Fads2, Fam171a2, Fancg, Fdps, Fen1, Fhod1, Foxm1, Fut8, Fxyd6,
Galk1, Gfpt2, Gm11223, Gm11814, Gm12479, Gm13437, Gm14676, Gm15604, Gm15936, Gm15937, Gm16439, Gm16459, Gm21399, Gm29739, Gm37348, Gm37784, Gm42715, Gm5253, Gm5511, Gm5537, Gm6184, Gm6781, Gm7816, Gm8163, Gm8566,
Gm9436, Gm9577, Golim4, Gpi1, Gps1, H2ax, Hdac1-ps, Hdac5, Hmgcs1, Hsp90aa1, Hspa1b, Hspa1l, Hspa2, Hspa8, Idh2, Idh3b, Idi1-ps5, Incenp, Itgb5, Itm2c, Kif18b, Kif20a, Kif22, Kif2c, Kif4,
Krt5, Krt79, Krt8, Ldha-ps, Lig1, Lmnb1, Lmnb2, Lpin1, Lrrc45, Lss, Map3k11, Mcm2, Mcm3, Mcm4, Mcm5, Mcm7, Mcrs1, Mdh1, Mgat4b, Mpp2, Mtx1, Mybl2, Myh10, Narf, Ncapd2,
Ncapd3, Ncaph, Ndrg2, Ndrg3, Nlgn2, Nono, Nosip, Nsdhl, Nsfl1c, Nudc, Nup85, Pam, Pcif1, Pcna-ps2, Pcyt2, Pdk2, Pepd, Pfdn5, Pfkfb4, Pfkl, Pfkp, Pfn1, Pgam1-ps2, Pkm, Pkn3,
Plekha6, Plin3, Plk1, Pnpla6, Pold1, Pole, Polr2e, Ppfia4, Ppp2r1a, Ppp2r5d, Prss23, Psmb4, Psmd1, Psmd13, Psmd3, Ptov1, Qars1, Rabl6, Rfc5, Ric8b, Rnf130, Rnps1, RP23-457I3.2, RP23-6C3.3, Rrm1,
Rrm2, S100a10, Sack1d, Samd1, Scd3, Sdha, Sgsm3, Sh2b1, Shmt1, Skp2, Slc25a5, Slc37a4, Slitrk5, Smarcc2, Smc1a, Smpd4, Snrnp70, Acat2, Sqle, Srebf2, Srrt, Srsf4, Ssrp1, Stard7, Stmn1,
Tbc1d9b, Tcf19, Tchp, Tecr, Tfdp1, Tgm2, Thoc3, Thop1, Timeless, Timp2, Tpx2, Trappc12, Ttll5, Tyms, Ubac1, Ubb-ps, Unc45a, Ung, Uqcc1, Usp5, Vdac1, Wdr62, Wipi2, Zfp207, Zfp771
